Set: SIM2si shRNA GSE44187 mcf7:422
Species: Homo sapiens
Database: Enrichr library MCF7 Perturbations from GEO
Study: GSE44187
Set type: genes differentially expressed in MCF7 cells after a perturbation
Resource: http://www.ncbi.nlm.nih.gov/geo/

Up-regulated or higher (231):
AAGAB ADSL AK2 AKR1B1 AMD1 AMOT ATP5F1B ATP5MC1 ATP5MC3 ATP5PO ATP6V0B BAG2 BIRC5 BLMH CACYBP CCDC86 CCT3 CCT4 CCT6A2P CCT7 CDC37 CDC7 CDRT4 CFL2 CHCHD10
CKS2 CMSS1 CNN3 COPS3 COX5A CPTP CPVL CSE1L CSMD1 CSNK1E CSRP2 CTDNEP1 CYB5R3 DCT DDX1 DDX39B DEGS1 DFFA DNAJC8 DRG1 DYNC1LI1 EEF1G EI24 EIF1AX EIF2B3
EIF2S2 EIF3G EIF3I EIF3L EIF5A EPAS1 EPRS1 FABP5 FAM47B FGF10 FGFR4 FHL2 FUT2BP GADD45A GAL GLA GLO1 GMNN GPS1 GPX1 GRAPL GSTA4 GSTP1 GTPBP3 GTSF1
H2AZ1 H4C3 HERC5 HLX HNRNPD HNRNPDL HNRNPH3 HNRNPM HNRNPU HOXA5 HOXA7 HOXD10 HSPA1B HSPA9 HYPK IARS1 IGHA2 ILF2 IMPDH2 ITGB3BP JAM3 KPNB1 LAX1 LGALS9C LIN28B
LINC01206 LOC100131564 LOC100288306 LOC100506457 LYAR MAD2L1 MAD2L1BP MAGEA1 MCM2 MICOS13 MIX23 MOBP MOG MRPL37 MRPL39 MRPS15 MRPS26 MSMO1 MT1X MTX1 NAE1 NDUFAF3 NDUFB10 NDUFB8 NDUFS5
NME1 NOP56 NT5C3B NUDC NUP93 OIT3 OR2H1 OR5T2 PAICS PARK7 PARP1 PDHB PDLIM4 PEF1 PGAM1P5 PGM1 PHB2 PLEKHO1 PLS3 PMAIP1 PMS2 POLR2E POU2F1 PPIH PRDX1
PRDX4 PRELID1 PRPS1L1 PSMA1 PSMA4 PSMB2 PSMB3 PSMB6 PSMD11 PTTG1 PUM1 PYGL RAB34 RAN RANBP1 RANGRF RARS1 RBBP7 RDH5 RPL26L1 RPL27 RPL34 RPL36 RPL5 RPL7
RPRD1A RPS15 RPSAP15 RRP7A S100A2 SAAL1 SCN2A SDHAF3 SELENOF SERBP1 SF3B6 SLC16A1 SLC25A22 SLC48A1 SLIRP SNAP47 SNHG16 SNRNP40 SNRPD1 SNRPF SNU13 SOD1 SPAG5 SPCS1 SRM
SRP9 SRY TAP1 TCEAL8 TCP1 TIMM17A TMEM98 TMIGD1 TMX2 TNNI1 TOMM20 TOMM22 TSPAN3 TSPAN6 TTN UBA1 UBB UBE2S UCHL1 UQCRHL USF1 USP15 WFDC2 XRCC6 YARS1
YBX1 YWHAE ZMPSTE24 ZNF503 ZWINT ZYX

Down-regulated or lower (369):
CLDN3, LAMTOR5, SREBF1, H2AC18, TFF1, MRPL47, SH3YL1, DENND2D, EIF3H, AIF1L, SLC25A5, TM7SF2, LAD1, IPO9, DAZAP2, KRT19, SLC39A6, BOLA1, ASIC4, ATP6V1E1, TST, SPPL2A, IFITM3, EEF1A1, TSTD1,
DOCK4, DBNDD1, HSPA1A, CRABP2, PISD, NFE2L2, ERGIC1, SEC61B, H2BC5, ANXA4, PHPT1, YTHDF1, GSTM3, TRPS1, APEX1, CHLSN, GTF3A, PSMA6, H2AZ2, NOP53, LRP10, CD9, PIM3, TM4SF19, PDCD6,
MYL6, AREG, SLX1B, ZNF365, AGPAT2, SPG21, EEF1A2, RPS9, SMAGP, RBPMS2, JAG1, PSMD8, PSMD4, LDLR, CD24, CLTC, SGCG, EMP2, S100A6, PSME1, EDF1, IGBP1, PSMA5, GDPD3, AP2S1,
PIAS3, BCAS3, TVP23C-CDRT4, MICA, PRKG1-AS1, CABLES2, PLK2, TCEAL2, IFITM2, BBLN, DEGS2, LDOC1, PRDX5, CNOT6L, RPL32, CCDC59, NOP10, ATP6V0E1, ATP5F1E, RPS25, LOC152225, NHERF2, FAM111A, ARMCX1, ZG16B,
EIF4B, TBC1D9, C11ORF48, CAVIN1, NUP54, ITGBL1, MRPL57, BEST1, KRT19P2, ISOC2, DHRS2, SDSL, TRIM37, TFAP2C, GARS1, ITPK1, ANAPC16, RNF115, CLN3, PYCARD, H2AC25, GNB2, RPS12, QNG1, H2BC21,
BATF, CDK4, PABPC1, RPS10, MMAB, LXN, DHCR7, LLGL2, ATP2A3, TOR4A, SH3BGRL, TMEM106C, IER2, STARD10, ARL6IP1, SPTSSA, C1orf56, HENMT1, LOC100128077, ATP5MC2, RAB11A, ARPC1B, ADI1, GNAS, CCNI,
POLD4, ZFP36L1, TMEM205, CHCHD2, FTH1, TMSB4XP2, PHLDA2, REEP4, NAP1L4, NDUFA1, H2BC12, SERPINH1, LGALS3, PCBP2, COX17, IQANK1, STRA13, ZXDB, CTDSP2, CD63, TMEM167B, NCOA3, ZNF217, MCCC2, RPL10A,
GAPDH, GDI2, SSR4, LOC103344931, CSTB, TEX9, ERG28, SMIM14, HOOK2, ARL8B, FBP1, LITAF, LAGE3, NDUFB9, YWHAZ, HLA-A, PHF12, AGR2, CDK2AP2, FGD2, GLUL, XBP1, RAB18, TNFRSF12A, SQLE,
TRIP6, CDKN1A, LOC648691, PCBP1, UBE2V1, KRT18, SIAH2, LAPTM4A, ABHD11, SCD, MUC1, IRX3, SSNA1, SPINT2, RAB25, ANXA2, NELFCD, EEF1D, LIN7A, OR9I1, AP1S1, F8A1, CIART, LINC01152, SURF1,
SIRT2, OCIAD2, S100A16, EIF3E, WARS1, JUP, TOB1, RPL41, PRMT6, GNPNAT1, CHMP2A, DKK1, H3C10, RPS16, TRGV7, SH3BP5, BCAS2, PSMG2, CLIC3, ESR1, BASP1, TPD52L1, IRAK1, SQSTM1, SUMO3,
DPP7, IER3, RPLP1, GSTZ1, BMP7, CDH1, PRR13, SYPL1, CERS2, TMBIM4, BAMBI, CLDN4, CYB5R1, SLC36A1, RPS11, SMARCD2, LY6E, ATXN7L3B, CEP15, CFL1, SELENOW, TUBD1, INHBB, STAT6, INE2,
TPM4, C1orf216, ATMIN, POMT1, EIF2AK1, HMGB2, FOXA1, SLC2A10, H3C3, EPCAM, IFITM4P, PLD2, CYC1, ATP6AP1, SLC61A1, LOC441268, CREB3L4, CHP1, PLP2, TSC22D1, ARMCX6, TRMT112, CYFIP1, RPL13, H2AC4,
RIDA, MRPS21, ATP6V1G1, LOC151484, RPL18A, NMD3, DBI, KPNA2, TSPAN13, MYL12B, CTSD, ACTG1, PTRH2, LOC100509780, RPL13A, NPC2, CRIP2, PPIC, H3-3B, MREG, GFRA1, BUD31, EGF, PSD3, DSTN,
DYNLL1, MB, MLPH, PPP1CA, ECHS1, TXNIP, PPM1D, KRT8, FDPS, SEC61G, CEBPB, IDI1, THOC7, ANKRD30B, TRAPPC2L, S100A14, MAMDC2, MGMT, KYNU, SERP1, TMEM191A, CHMP4C, RPS13, SUPT4H1, ARRDC1,
RTL8B, UGDH, SYP, TRMO, ATP6V0D1, NHERF1, HSPB1, DCPH1, NDUFB2, PAFAH1B3, SYNGR2, CSDE1, COX8A, RPS3, MDK, PMEL, SNHG6, EOLA2, MYO5C
